Gene list: RBM5
Species: Homo sapiens
Database: Harmonizome dataset LINCS L1000 CMAP CRISPR Knockout Consensus Signatures
Description: RNA binding motif protein 5. This gene is a candidate tumor suppressor gene which encodes a nuclear RNA binding protein that is a component of the spliceosome A complex. The encoded protein plays a role in the induction of cell cycle arrest and apoptosis through pre-mRNA splicing of multiple target genes including the tumor suppressor protein p53. This gene is located within the tumor suppressor region 3p21.3, and may play a role in the inhibition of tumor transformation and progression of several malignancies including lung cancer. [provided by RefSeq, Oct 2011] (NCBI Entrez Gene Database, 10181)
Link: https://ncbi.nlm.nih.gov/gene/10181
Set type: gene perturbation
Association: gene-gene associations by differential expression of gene A following perturbation of gene B
Measurement: gene expression by L1000 assay

Increased expression (250):
RPS4Y1, KIF20A, CNN3, SPRED2, FGFR3, INSIG1, POLE2, BEX1, LMO3, KDM5D, FASN, EIF1AY, HMGB3, STAT3, AKR7A2, METRN, CHKB, NRGN, PDGFC, DLGAP5, SKP2, MAOA, TMEM158, RPS5, RACGAP1,
KANK2, HADHA, TMSB15A, CALD1, ELOVL6, SLIT2, NPM3, MAD2L1, CCNA2, SFRP1, SLC37A4, PRKAR2B, FAM3C, PSRC1, RERE, TSPAN4, SPARC, PBX1, LOXL1, NR2F1, F2R, SEC23A, IGFBP5, NIPSNAP2, FBXO5,
ARHGAP29, NUSAP1, SRSF1, SUCLG2, RAPSN, DEK, NTS, PCLAF, NCAPD3, CDCA4, DCXR, OLFM1, SYNGR3, SSX2IP, HOPX, FADS1, KIF18B, PPA2, DPYD, ACTL6A, SCD, ANP32E, ADARB1, GNAS, SLC6A8,
RPA3, SPC25, NETO2, TRMT5, PTTG1, TMT1A, TACC3, MELK, MMD, KIF15, HMGB1, RMI1, LBR, STMN1, MYBL1, ATXN1, MGP, SFTPB, TMEM14B, HMMR, SLC24A3, SLC2A4RG, PANK3, SLC25A6, SMARCA1,
CKAP2, MRPL12, MEX3D, NDC80, TMEM204, NEK2, CDK1, BCHE, RAD51AP1, PPP2R5C, DUT, PGM1, PRDX2, RXRA, FAM13A, ENO2, TBL1XR1, COLEC12, SOX11, CEBPA, RBX1, NDUFB6, KLHL23, TOP2A, ABCC4,
A2M, POSTN, NSD2, ADGRG6, SLC3A1, THAP12, PRC1, ID1, TMEM106B, HMGN1, CSRP3, DPYSL3, RRM2, MCM6, SMCHD1, ANKS1B, FEN1, PPP3CB, CENPF, DYNLT1, FBLN1, NELL1, GINS1, HMGN2, CDKN3,
PRKCB, ARNT2, P4HB, CRIP2, IGFBP2, ASPN, CTNNAL1, COL15A1, TYMS, IMPA2, KIF23, FANCG, ESPL1, APOB, ASPM, LSM5, FANCI, SMC4, SUB1, SREBF1, ACO1, NCAPH, KIF11, FABP1, TIMP3,
DCK, CHRDL1, NUDT11, GAMT, MCM2, TAF15, TGFBR2, ALDH9A1, BIRC5, AKR7A3, AKAP7, CPE, IPO9, TZMP1, OGFOD3, PHTF2, UNC119B, PRELID3B, RPL10A, RBM3, NDUFA5, MDFIC, EIF3L, CLCA1, ATF1,
FUBP1, DHCR7, PFKL, RANBP1, OIP5, SFTPC, NEIL3, HMGB2, PGC, UNG, EXOSC4, SMC2, ZMIZ1, CBX3, GPC3, EML4, PTGIS, GSTT1, SLC25A1, PSIP1, TMEM106C, CAAP1, CRLF1, CCDC92, CDCA3,
SPRY1, KIF1B, CBX6, ATAD2, RRS1, TAF9B, TK1, TENT4A, DNAAF2, HMGCS1, ISYNA1, LDOC1, DDHD2, APOBEC3B, CCNF, IGSF3, SDC2, SNAP25, RCN2, TBL1X, GNG10, RBBP4, SFTPA2, TIA1, USP1

Decreased expression (250):
S100A8, ATF3, S100P, S100A9, SLPI, HMOX1, IFI27, CDKN1A, HSPA1A, LCN2, CRYAB, CXCL8, TACSTD2, SERPINB5, PUF60, LTF, MMP7, SCGB2A1, BHLHE41, GABRP, NRCAM, MVP, CLTB, KLK6, HSPA2,
HSPB8, KRT14, GPRC5A, CHAC1, AOC1, TCN1, KRT7, S100A12, KLK10, PPP1R15A, ABLIM1, KRT23, ACTA1, RRAGD, ISG20, TFF1, RELB, TRIM29, CXCL5, CSTA, KRT17, TNFSF10, LAMC2, HSPA6, HBEGF,
KYNU, CTSD, TNNC1, SAT1, FOSL2, SLN, H2AC6, NEBL, PLAUR, HTRA1, IFRD1, GADD45A, RIPK2, SLC2A1, MBNL2, ASS1, DHRS2, TUBA4A, ABHD4, H2BC5, CXCL1, SIK1, MAP1LC3B, TNIP1, SLC39A8,
GABARAPL1, BCL2A1, JUNB, TGFA, ACKR3, MYBPC1, TUFT1, GPX2, BTG1, FHL2, CYB5R1, GPM6B, TTN, AKR1C3, YBX3, ALOX5, CAPN3, JMJD6, XIC, IER5, RND3, LAMB3, PI3, AZGP1, DNAJB2,
ABCA8, BCL3, MMP10, CYBB, TSPAN8, TPM4, KLF6, CHST15, CD55, MX1, TNNT1, RAB11FIP1, PDZK1IP1, PELI1, LYPD3, GDF15, KLHL41, STC2, PLAAT3, ECM1, CLIC5, SH3BGR, GSTP1, SRPX2, GPR137B,
CCND3, PSMD4, SCGB1D2, RCAN1, COG7, EGR3, PSAP, FOSL1, TMEM176B, CST1, BAMBI, GAREM1, IL1RN, CXCL3, RRAD, RRAGC, ZDHHC6, TNFAIP3, TNFAIP6, DNAJB1, IL32, CEACAM6, MYRF, NCF2, SLC7A11,
MLLT11, ANXA1, CKM, SPRR3, CALB1, KRT6A, PRSS23, P4HA2, TPD52L1, SERPINA5, SQSTM1, PFKFB3, KLK7, MUC16, VLDLR, QPCT, BIK, WARS1, MUC5B, BLVRB, TRAF3IP2, SLC31A2, CA2, FSCN1, POPDC3,
CAST, IL15, TNFAIP2, KLF4, GCNT3, MYOT, HSPB1, VAMP8, DNAJC12, EPS8L1, LARP6, NPIPB3, NEU1, ZC3H12A, ZFP36, MAL, PMAIP1, FNDC3B, ANXA3, PITX3, BIN1, UPP1, ARPC1B, TCIM, AKR1C2,
ARAP2, POLDIP2, INAVA, S100A11, DNAJC2, ITGB4, NRIP3, BPGM, SLC2A10, KCNK1, CSRP2, CLDN10, SMPX, LGALS13, BAX, MAFF, IRF1, H1-2, PIR, CEACAM5, LMCD1, CEACAM1, LXN, CLDN8, SERPINB1,
TIPARP, TMPRSS4, AQP3, TPBG, KLF5, CEBPB, IFI44L, VNN1, ZYX, MYC, ATF4, TNNC2, POLR2I, GRN, FA2H, TRIM16, TNFRSF10B, PAN2, SERPINA1, IER3, THEMIS2, BCAS1, SCGB2A2, DDIT3, CX3CR1
